Screen: Cell-essential genes in JHOS-4
Species: Homo sapiens
Database: BioGRID ORCS
Description: Genes with a Scaled Bayesian Factor (BF) greater than 0 were identified as fitness genes (hits) for this cell line in this CRISPR screen. The modified BAGEL analysis computed gene-level BFs by the sgRNAs by averaging them instead of summing them. A 5% FDR threshold was used.
Cells: JHOS-4 (Ovary Adenocarcinoma Cell Line)
Setup: Timecourse, 14 Days
Phenotype: cell proliferation
Library: Human CRISPR Library v.1.1 (CRISPRn, knockout, Cas9)
Format: Pool, negative selection
Genes scored: 17995
Analysis: BAGEL
Hit criterion: Score.1 (Bayes Factor) > 0.0
Study: Behan FM (2019), PMID 30971826

Hits (1406):
GOSR2, RAD17, TPX2, DTYMK, AMY1B, RPS3, H2BC3, POLR3B, POLA2, CKAP5, RPL18A, RPL11, OGDH, ORC6, UBA52, FAAP24, HSPA8, HNRNPL, ESPL1, ARCN1, ANAPC10, DLD, SF3B3, SRSF3, RBMX,
PSMB4, KIF11, QARS1, SRSF1, EIF3A, CTDP1, ERCC3, NOP58, NCBP2, POLR3A, PKMYT1, EIF3B, EIF2B2, EIF1AX, EFTUD2, EEF2, DTL, DHX15, DHDDS, DARS1, CRNKL1, CPSF3, COPS5, COPB2, COPB1,
CNOT3, CLP1, CHMP2A, CDK9, CDK1, CDC27, CCT4, CCT3, CCNK, BIRC5, BCL2L2-PABPN1, BANF1, AURKB, ATP6V1B2, ATP6V1A, ATP6V0D1, ATP6V0C, ATP2A2, ARMC7, ARIH1, ANAPC1, ALG1L1P, ABCE1, YRDC, XAB2,
WEE1, WDR48, WDR33, VPS28, VMP1, UBL5, UBE2M, UBE2I, TXNL4B, POLR1F, TUBA1B, TRIM37, TOP2A, THOC2, TCP1, SYVN1, SRSF2, SRP54, SPC25, SPC24, SOD2, SOD1, SNW1, SNRPG, SNRPF,
SNRPE, SNRPD3, SNRPD1, SNRPA1, SMU1, PRELID3B, SEM1, SF3B5, SF3B4, SF3B6, SF1, SARS1, SACM1L, RUVBL2, RTF2, RRM1, RPSA, RPS8, RPS7, RPS4X, RPS29, RPS28, RPS21, RPS20, RPS19,
RPS16, RPS15, RPS14, RPS12, RPL8, RPL7A, RPL5, RPL37A, RPL34, RPL32, RPL31, RPL30, RPL3, RPL21, RPL15, RPL13, RPA3, RPA2, RGPD6, RFC5, RCC1, RANGAP1, RAN, PSMD11, PSMC3,
PSMC2, PSMB6, PSMB3, PSMA7, PSMA6, PSMA3, PSMA2, PRPF8, PRPF38A, PRELID1, PRAMEF6, PPWD1, POLR2L, POLR2K, POLR2F, POLR2B, POLR2A, POLD1, PMPCB, PLK1, PLGLB2, PHF5A, PHB2, PHB1, PCNA,
PAFAH1B1, PABPC1, LTO1, NUTF2, NUBP1, NSF, NPIPA5, SNU13, NEDD8, CIAO3, MCM7, MAT2A, MAGOH, MAD2L1, LYRM4, LSM5, LSM3, LSM2, LRR1, LONP1, LIAS, KIF23, ISCU, IARS1, HSPE1,
HSPD1, HSPA9, HMGCS1, H2BC15, H2BC7, HINFP, GTPBP4, GPX4, GPN2, GAPDH, FAU, FAM86B1, ERH, EIF6, EIF4A3, EIF3F, LUC7L3, EEF1A1, CSE1L, PGD, UBTF, TMED10, SURF4, RPL17, SPOUT1,
RPL27A, DDX56, SUPT5H, MAK16, TM9SF3, MED4, PSMD6, MED6, CHAF1B, VPS25, CPSF2, XRCC6, RBM25, RPS15A, GTF2A2, COG1, SRSF7, PPIL4, GTF2B, SF3A3, YKT6, YARS1, SNRNP200, PSMC1, NRDE2,
RPLP1, SRP19, CCT6A, RPL23, RBX1, SNRPD2, PSMC4, ALDOA, EIF3I, SYF2, LIG1, SEPSECS, CDT1, LSM7, CDC23, EIF3D, BRF2, THOC5, IMP3, RPLP2, IPO13, RPS23, FARSB, HAUS6, COPE,
RPL13A, CHMP4B, DBR1, EIF2B5, PRPF31, MCM2, CHEK1, CTR9, DYNLRB1, CDC7, PRPF19, HNRNPK, PSMD12, NAA50, CDC20, HTATSF1, INTS11, BCAS2, GINS1, DAD1, SMC4, RRS1, RPL10A, MDN1, MCM3AP,
PPP4C, TAF6, PPP1R8, ACTR10, ABCB7, ANAPC4, VCP, RPS11, NAPA, CARS1, DNAJC11, YJU2, SS18L2, DDX54, U2AF2, NUP85, MARS1, PSMD2, RRN3, RPL19, DNAJA3, RAD51, NEDD1, OGT, SNAPC3,
RPS5, RBBP4, NARS1, CDC16, PMF1, RAE1, POLR1B, GTF2E2, EIF4E, ZWINT, BUB3, ACTL6A, H3C13, CCT8, DNAJC9, POLR2G, U2AF1, PCID2, H2AC14, FCF1, IPO11, PUF60, COPZ1, UBE2N, EIF2S3,
DKC1, DYNC1I2, TBL3, SLU7, TRMT112, WBP11, FTH1, TIMM13, TRAPPC1, TRAPPC3, IGBP1, SRBD1, PPIL2, FBXO5, DNM2, WDR75, RPL12, NUF2, WDR43, WDHD1, PSMB5, NUP155, HMGCR, HSCB, RINT1,
WDR70, NCBP1, PREB, TONSL, DDX21, RPL36, COPA, CENPM, PES1, INTS2, PPIL1, NKAP, ENY2, LRRC37A3, INCENP, STX18, MED20, SEC61G, NUS1, MCM6, UPF2, RBM14, FZR1, POP5, DLST,
RAC1, MAD2L2, DNLZ, PCYT1A, RAD51C, PHAX, PRPF4, CDC73, GPN1, PAM16, PCBP2, RHEB, NIFK, CTCF, RPS18, TOPBP1, SEC13, SNRNP25, EIF2B3, TTC1, POLR2E, UPF1, TSG101, USP1, POP1,
NSL1, UTP20, WTAP, NRF1, ISG20L2, TTC27, TBCB, GTF3C1, MEPCE, SRP68, SUPT6H, LTV1, MFAP1, PWP2, DDX47, SART3, ANKLE2, RPS6, RPL35, VARS1, MRPS18A, POLR2H, SRSF11, ZNHIT2, RBM17,
COG7, FDX2, DDX39B, KIN, NOL6, SSRP1, RNF113A, DUT, YJU2B, NUP88, ILF3, NAA38, COPG1, BUD23, ANAPC2, LCE1E, POLR2M, GRPEL1, RPL38, RACGAP1, EIF2B4, GNL3, ATP6V1C1, DHX8, SUPT16H,
TOMM22, INTS9, SRRT, LSM4, PNO1, TXNL4A, POLE, NOTCH2NLA, MRPL34, SAP30BP, EPRS1, NUP93, RRM2, RPAP1, ZBTB35, RFC4, MCM5, POLR2D, ELOB, RPL35A, POLR2C, ZNF207, PGAM1, RPL18, SNRNP27,
NOP56, BRF1, LARS1, TNPO3, RPA1, TRAPPC11, SDE2, KAT8, SF3B1, TSR2, CCNA2, METTL16, SNAPC4, TANGO6, ELL, CIAO1, RPL24, VPS37A, KNL1, SF3B2, CENPK, AQR, PPP1R12A, TRAPPC8, RFC2,
DDX6, TIMM10, KPNB1, PRPF38B, BCL2L1, USP17L5, SYS1, GINS2, SNRNP35, DONSON, TOP3A, COPS6, NMD3, PSMA1, ATR, RPS27A, BYSL, SMG6, AARS1, NAPG, RPL23A, RPF2, MED31, UBA1, GMPPB,
MED22, PSMD14, PLK4, PSMB7, NUDT21, ITGAV, RRP9, TICRR, RSL1D1, USP37, NUDC, DDX18, RCL1, XRCC5, CDC5L, GET3, ACTR2, UFD1, COG8, CDC123, FARSA, MED21, EXOSC9, TPR, SLC7A6OS,
PCBP1, PSMC6, SKIC8, ECD, UNC50, FERMT2, SKP1, FECH, PSMB1, ETF1, ZPR1, DDX49, RPL14, UROD, TARS1, TTK, TUT1, SF3A2, RPS9, RPS24, RBM22, KANSL2, EIF2S1, DDX10, CTNNBL1,
CHERP, CCT2, BUD31, ATP6V1G1, POLR2I, CIAO2B, SNAPC2, PPP1CB, NAT10, ATP6V1E1, FUBP1, NUP160, NOP16, SNRNP40, ISCA1, TAF12, UTP15, EXOSC7, TRIM49D1, CDC26, USP39, EWSR1, NUP43, NIP7, RPL6,
SART1, SEPHS2, PSMB2, RABGGTB, CENPW, TBC1D3F, PITRM1, LAS1L, INTS3, ATP6AP2, POLA1, SAR1A, PRC1, GUK1, THOC7, RPL27, CSNK2B, NSA2, ALG2, PPP1R2, POLR3F, RPP38, CENPN, MYC, TFIP11,
RACK1, DIMT1, PSMD13, EXOSC3, HDAC3, SIN3A, GLRX5, YAE1, PSMA5, PSMD1, ZRANB2, USP5, SRRM1, CRCP, ATP6V0B, NOL10, MTREX, IPPK, RPL28, BET1, DYNC1H1, INO80, MED28, FANCI, NUP205,
GGTLC2, NOP14, DHX38, PSTK, DNM1L, TAF1, PSMD4, TRAPPC5, CDC42, RNGTT, RPS13, POLE2, H2BC9, ATP6V1H, PMPCA, AURKA, TXN, RPL4, TIMELESS, RHOQ, MCM4, SNRPB, CDK11A, RFC3, EIF3C,
PRMT1, ALG1, KARS1, RIOK2, FNTA, PRPF40A, GABPA, ISY1-RAB43, FMC1-LUC7L2, POM121C, MED11, CLSPN, ZCCHC9, CCT7, GTF3C2, KIF4A, PRPF3, WDR25, POLD2, CPSF6, ATP1A1, CDK7, H2AC16, SLC16A1, SAMM50,
POP7, TUBB, EIF1AD, GTF2E1, GTF2H2C, DDX24, CSTF3, SMC5, POC1A, PIK3C3, CDCA8, POLR3K, MTBP, TOP1, XPO1, NOL11, SPCS3, POP4, PLRG1, TRAPPC2, HEATR1, FXN, CTDNEP1, ENO1, SF3A1,
ILF2, RPL7, ADSS2, SDHC, NCAPD2, ARFRP1, RNPS1, DHX9, H2BC4, ACTR6, RSL24D1, MT1E, ARL2, TFDP1, ATRIP, PPP1R7, HAUS3, PFDN2, HAUS5, WARS1, PDCD7, TARDBP, BCLAF1, DNMT1, ATP6AP1,
ATP6V1D, SMG5, ANAPC5, MPHOSPH10, UBE2L3, PMF1-BGLAP, SAP18, BSG, ALG11, PSMG4, ACTR8, TUBGCP4, ORC1, INTS7, KRTAP5-6, SSU72, PSMA4, TOMM40, LIN52, NOC2L, CHMP7, CFLAR, PKM, SMC2, POLR1C,
RBM7, THOC3, MAD1L1, SEH1L, SBNO1, U2SURP, TSLIG1, DBF4, GTF3C4, DDOST, CHCHD4, RBBP8, CCDC12, NXT1, UTP6, RPS2, DSN1, COPS2, ACTG1, ARGLU1, KRTAP4-11, WDR12, DDB1, TUBA1C, ZNF335,
CCND1, GPHRA, FDX1, HMGA1, VIRMA, SCFD1, AATF, EXOSC4, PRIM1, ELOC, MZT1, H2BC13, TUBGCP3, CFAP298, TFAM, NOP2, CDK12, RRP12, ERCC2, PRPF18, MCRS1, SPRTN, ELOF1, SNRNP70, SDAD1,
PGK1, MVK, HCFC1, FDXR, RNF20, CLASRP, CHAF1A, INTS4, POLD3, SYMPK, CCNH, PGAM4, EIF4G2, DHX16, SNAPC1, PABPN1, COX7B, MIS12, NCAPG, GTF2A1, MRPS21, DCTN4, CCT5, PSMD3, CDC37,
HJURP, UTP25, POLR3E, EIF5A, RPF1, TAF1B, CDC40, EXOSC2, NUP133, POTEM, KRTAP9-4, NDUFB3, ISCA2, EIF4A1, SEC61A1, NVL, BRIX1, CHMP6, AARS2, GTF3C3, ABT1, H2AC15, PTPN23, CENPA, DHX37,
SLC4A7, MED30, CIP2A, DDX46, DHX35, MTG2, PFN1, ATP5PD, PDRG1, SDHD, GOLT1B, ECT2, RAD1, SRP9, HUS1, HNRNPU, ANLN, NUP214, NUBP2, DHFR2, KRTAP5-10, RARS1, ARHGAP11A, ALYREF, PYURF,
CRKL, SPDL1, AFG3L2, CDS2, ZNF492, DNAJC17, LCMT1, FAM32A, MCM3, RMP64, DDX41, UBB, YBX1, SMNDC1, SEC16A, NRBP1, MASTL, CENPI, ERVW-1, DDX59, GNL2, TIMM44, RPL7L1, COX7C, YY1,
GPN3, CDC6, RPL37, WDR82, CAMLG, GNB1L, DCTN6, CENPC, NLE1, ZNF830, MYH9, CCAR1, CDC45, KRTAP4-2, NOL7, PPP2R1A, COG2, PNN, KRTAP5-1, ILK, HAUS7, KRTAP5-11, PISD, GPKOW, GARS1,
E2F1, POTEF, EBNA1BP2, PIK3R4, LCE2B, PRR13, TRRAP, SDHB, TAF1C, NHP2, RPL22, PTPN11, SRP72, FANCM, CLTC, NOP10, COX17, CENPE, PPAN, GBF1, SUPT4H1, CRCT1, NDUFAB1, UTP11, RFPL4AL1,
RASA4, GOLGA8M, HNRNPC, FANCD2, IFITM3, CACTIN, EIF3G, GMPS, TERF1, KRR1, RRP7A, SRPRA, EIF2S2, SRSF6, HAPSTR1, WBP1, APEX2, POLR3D, EXOSC6, MMS22L, HAUS4, DCTN5, SMC1A, PAXBP1, OPA1,
AK4, PSMG3, NUCLEOLIN, SGO1, TRNT1, TMEM183A, KIF18A, NAA10, MON2, UTP23, TRIM49, AKIRIN2, NFU1, UBR4, RPLP0, NPAT, RRP15, THOC1, CEBPZ, WDR36, GEMIN5, SMC6, SFSWAP, SNF8, ZNG1A,
EIF3E, SMG7, NDUFA13, TMA16, CHD4, GINS4, COG3, VHL, GPS1, DHPS, IPO7, LCE2A, POTEJ, GNL3L, ZMAT5, TMEM41B, GSTA1, NFS1, PARL, EEF1B2, PRPF6, ESS2, THAP11, NDUFB9, NELFB,
FANCL, TOMM20, KANSL3, SRP14, TAF10, ATP5F1D, WDR5, GTF2H1, DDX27, NUP62, ATP5MG, WDR3, POMP, CWC22, UBE2G2, PDE4DIP, INTS8, RBMX2, RAB7A, TMA7, DDX20, ZNG1C, RIC1, STRAP, PSMG2,
COG6, USPL1, MRTO4, GEMIN7, BUB1B, GEMIN8, REV3L, VPS53, DSCC1, BAP1, UXT, MED7, FAM86C1P, MED18, RBBP5, CINP, PKN2, NUP98, WDR18, GAK, SFPQ, RBM48, NDC80, URI1, ATP5F1C,
DNAJC8, TMEM258, OTOP1, COQ4, ACIN1, POLR3C, SLC38A2, HAUS2, XRCC3, BCCIP, RBBP7, WDR1, NFYC, LETM1, TRMT5, SEL1L, HUWE1, DEXI, PDCL2, OIP5, PPCS, BMS1, SAE1, TUBGCP6, COPS8,
CMPK1, PRAMEF22, ASCC3, SRCAP, IMP4, SENP6, PNISR, DHRSX, CNOT2, MORF4L1, LCE2C, RAD21, UBA2, DDX52, KRTAP4-8, EIF5, SLBP, H2BC11, LMO4, ATP6V1F, INTS12, MRPS10, VCX2, LSG1, URB1,
ISY1, PFDN6, MOB4, ASF1A, ING3, WDR77, ABCF1, RNPC3, BANP, UBE2NL, RPL26, COG5, CNOT7, CCNL1, XRN2, NPLOC4, MED27, CRIPTO, ATF4, NDOR1, RPS10, MAP1LC3B, RBBP6, MED26, SETD1A,
HNRNPM, SPDYE1, LCE2D, TELO2, PELP1, NUDCD3, VCY, RTF1, KRTAP5-3, GET4, TBL1XR1, KANSL1, SMARCE1, TRAIP, RPP14, MRPL41, DDIT3, ARPP19, TUBGCP2, MRPL49, NELFCD, TPTE, GMNN, RPL36AL, ARID2,
BOP1, NCAPH, HPCAL1, SMC3, LSM6, DUXA, SLC25A3, BDP1, FKBP8, CCDC59, MCPH1, MAX, MRPL47, TUBGCP5, OSBP, WDR55, POLQ, RPP21, COQ10B, TAF1A, DDX11, H2AC4, INTS1, TIMM9, SRFBP1,
EPOP, H2AC17, NSMCE3, MYBL1, PTTG1, PRDX1, COX4I1, GTF2IRD2B, USP8, SSX2, ACTB, FAR2, ANAPC11, YTHDC1, IPO9, SSB, ADH5, ATP5PB, MYBBP1A, AFG2A, BRCA2, NOL9, CAB39, SUCLA2, HPRT1,
DROSHA, MRPL43, ZNF141, MICB, MTOR, RPAP2, PAK1IP1, TARS2, GFER, EXOSC5, LILRA1, SPTSSA, NUDT4, RAD51B, PRRC2A, BUD13, DEFB103B, THAP1, FANCE, MRPS33, LRP8, TAFAZZIN, BTBD7, RALBP1, PGGT1B,
MRPL35, SUGP1, CASTOR3P, MCM10, AHCYL1, RAD18, MARS2, NUMA1, RNMT, BMI1, NGDN, UBE2D3, POLR1H, MMGT1, GGTLC1, LUC7L2, RPL36A, UBA3, RNF40, CTBP2, RBM8A, PNPT1, NOL12, PAF1, XRN1,
ARPC1A, USP10, VPS35, NUP107, MED10, CENATAC, MLX, METTL5, SMG1, NUP153, CCNB1, BMPR1B, RPS19BP1, DENR, FSAF1, CPSF1, COA5, PNMA6A, TAF1D, BLM, MTIF2, SRSF10, TUFM, VMA22, PRB1,
NSMCE4A, SUDS3, BRD2, PPP1R11, GEMIN6, PSMC5, FKBP1A, RAVER2, IARS2, ADAM21, CFAP20, PTK2, DDX23, RPP30, PRDM10, SPIN2A, MTPAP, SCYL1, PRKRIP1, QRSL1, CXCL2, 729574, TAF7, BCAR3, RABL2A,
AVPR1A, DDX28, EIF3M, HIGD2A, DSCR4, CSTF1, PDCL, TSEN2, YAP1, PRAC1, COPS4, EGR2, NOMO1, RPN1, AP3M1, GTF3C5, IMPDH2, TRIAP1, MRPL38, SON, SLC39A7, MRPL57, CNOT1, NOL8, MATR3,
HAUS8, IST1, TUBG1, POLR1A, PCM1, NELFE
